Organism: Rattus norvegicus
Source: Enrichr library DrugMatrix
Set type: genes differentially expressed in rat or human cells and tissues after a compound
Resource: https://ntp.niehs.nih.gov/drugmatrix/

Up-regulated or higher (282):
Abcc1, Abi3bp, Abra, Acaa2, Acads, Acadvl, Adamtsl4, Adora3, Adprhl1, Ahdc1, Akr1a1, Alpk3, Amfr, Ankmy2, Aoc3, Araf, Arl2bp, Arrdc2, Atf3, Atp5mc3, Atp5mf, Atp6v0e2, Atp9b, Bag3, Baiap2,
Bmpr2, Bsg, Btbd10, Btg2, Bzw2, C1qc, Calm2, Camk2n1, Capg, Capn15, Cblb, Ccl5, Ccnd2, Ccng1, Cd74, Cdh13, Cdkn1a, Cebpd, Chchd3, Chkb, Chst10, Cidea, Ckm, Clic5, Clk4,
Clu, Cmtr1, Cog2, Cops4, Cops9, Coq10a, Cox10, Cox5a, Cox6a2, Cpt1b, Crat, Csde1, Csrp3, Cyp2e1, Cyp4b1, Dab2ip, Ddx24, Ddx6, Depp1, Dhrs7c, Diaph1, Dlc1, Dot1l, Dsp, Dus1l,
Dusp11, Echdc2, Echs1, Eef1b2, Eef2, Ehd2, Eif5, Eif5b-ps1, Enc1, Entrep1, Esam, Etfb, Fam107a, Fam111a, Fbxw5, Fgl2, Fhl1, Fkbp5, Fos, Furin, Gda, Gfpt2, Glod5, Glul, Gpihbp1,
Gsap, Gstp1, Hadh, Hadhb, Hhatl, Hip1, Hmga2, Hnrnpm, Hrc, Hspa8, Hspb7, Ibsp, Ifngr1, Ifrd1, Ip6k1, Irf2bpl, Isyna1, Itga7, Itgb1bp2, Ivd, Kcna2, Kdelr1, Khdc4, Klf6, Klf9,
Kmt2b, Kmt5a, Lamb2, Lamp1, Laptm4b, Lgals3, Lman1, Lmcd1, Lmod2, LOC100125365, LOC286991, Lrg1, Ltbp4, Man1c1, Man2c1, Map1a, Mbd3, Med1, Med25, Mef2a, Mfn2, Mgat3, Mgll, Mgp, Mxd4,
Mybpc3, Myh9, Mylk3, Myo9b, Mypn, Napa, Naxe, Ndufa10l1, Ndufa3, Nf1, Nfib, Nisch, Nlgn2, Nol3, Nomo1, Nop53, Nploc4, Nrbp2, Nudt4, Obscn, P2rx5, Palm2akap2, Park7, Pcca, Pccb,
Pde4dip, Pdk1, Pdk4, Pdlim3, Pdp1, Pecr, Per1, Pgp, Phldb1, Pkp2, Plpp3, Pnpla2, Popdc2, Ppfibp1, Ppp1r18, Prodh1, Psmb7, Psmd3, Psme4, Ptp4a3, Pxmp4, Qki, Rab11fip5, Ramp2, Rapgef5,
Rbis, Resf1, Retsat, RGD1561181, RGD1563521, RGD1564906, Rnaset2, Rnps1, Rpl10, Rpl10a, Rpl12, Rpl32, Rps10, Rps15, Rps17, Rps3a, Rps6, Rufy1, S100a4, Selenbp1, Sema6b, Serping1, Sert1, Sertad1, Sesn1,
Sgta, Shank3, Slc4a3, Slc6a8, Smad5, Smtn, Son, Sorbs1, Spink8, Spsb1, Sptbn1, Srsf5, Stk10, Stt3b, Sult1a1, Sumo3, Tacr1, Tbce, Tcea3, Tcf4, Tcp11l2, Tfam, Tgm2, Tgoln2, Tle5,
Tln1, Tmed9, Tmem252, Tmem38a, Tmem82, Tnfrsf12a, Tnni3, Tnnt2, Tns1, Tob2, Tor1aip1, Trim63, Tsc22d1, Txndc15, Txnip, Ube2j2, Ucp2, Uqcrc2, Urod, Use1, Usp2, Utp3, Vegfa, Vim, Vwf,
Wbp1l, Wbp2, Xirp1, Xpo7, Ybx1, Zfand6, Zfp36

Down-regulated or lower (317):
Acadm, Acta1, Acta2, Actn2, Adam10, Adamts1, Agl, Akap4, Akr1b1, Alas1, Alas2, Aldh6a1, Ankrd10, Anp32e, Anxa5, Ap1s2, Apln, Apoo, Arf4, Arhgap18, Arid2, Arl6ip5, Arl8b, Atad1, Atp5f1a,
Atp5f1c, Atp5f1d, Atp5mc2, Atp5pb, Babam1, Banf1, Bckdhb, Bckdk, Bgn, Bmal1, Bola3, Bri3, Btbd1, Bzw1, C1qbp, Canx, Card19, Casq1, Casq2, Cavin1, Cavin3, Cd36, Cd48, Cdc42, Cfl1,
Chordc1, Chpt1, Chtopl1, Churc1, Ciao2b, Ciapin1, Cisd1, Clic4, Coa5, Col4a5, Cox14, Cox7a2l, Cox7b, Cox8b, Cs, Ctsc, Cxxc5, Cycs, Dcn, Ddit4l, Dennd5a, Dlat, Dnpep, Dock9, Dram2,
Dstn, Dusp7, Dynll1, Ednra, Eef1g, Egln3, Ehd1, Eif4e, Eln, Emc2, Enpep, Fads3, Fam162a, Fblim1, Fech, Fez2, Fh, Fhl2, Fkbp1a, Fth1, G0s2, G3bp2, Gask1b, Gdi2, Gfm1,
Gja1, Gpc1, Gyg1, Habp4, Hacd1, Hcfc1r1, Hdip1, Hibadh, Higd2a, Hikeshi, Hk1, Hopx, Hsbp1, Hspb3, Hspb6, Hspb8, Hspe1, Id3, Idh3a, Immt, Ipo7, Iqsec2, Itgb1, Kansl2, Klc1,
Klhl7, Pnp, Kmt5c, Krcc1, Lage3, Lamtor1, Ldb3, Ldha, Ldhal1, Lix1l, LOC120102456, LOC685548, LOC690109, Lrpprc, Lrrfip2, Macrod1, Mavs, Mcee, Mdh2, Micos10, Mims1, Mlip, Mmp15, Mpc1, Mrfap1,
Mrpl17, Mrpl28, Mrpl41, Mrps12, Mrps16, Mrps25, Mrps30, Mrps7, Mtch2, Mtus1, Mtx2, Myadm, Myl3, Ndfip1, Ndrg4, Ndufa5, Ndufb10, Ndufb11, Ndufb5, Ndufb7, Ndufs2, Ndufs7, Ndufv2, Nedd4, Nfe2l2,
Nme2, Npm1, Nptn, Nptxr, Nrep, Nudt21, Osbpl9, P4hb, Pacc1, Pacsin2, Paqr6, Pcbp1, Pdia3, Penk, Pgam1, Pgap6, Pgk1, Phb2, Plcg1, Plekhb2, Plk2, Pln, Pole4, Ppif, Ppm1b,
Ppp1cb, Ppp1cc, Ppp1r3c, Ppp2ca, Ppp2r1b, Prc1, Prdx1, Prdx2, Prkar1a, Prph, Psma1, Psma4, Psma6, Psmb4, Ptgr1, Rab11a, Rab21, Rab6a, Raly, Ran, Rangrf, Rbbp7, Rbm18, Rcan2, RGD1565889,
Rheb, Rhot1, Rnf10, Rnpep, Rpl23, Rpl29, Rpl6, Rps19, Rps20, Rps8, Rpsa, Rrad, Rraga, Rsad2, Rtl8a, S100a16, Sar1b, Schip1, Scp2, Sdcbp, Sdhb, Sdhd, Selenof, Selenop, Serp1,
Sgcb, Sh3bgr, Slain2, Slc12a7, Slc16a1, Slc25a20, Slc25a3, Slc25a4, Slc35f5, Slco2b1, Smap2, Smim3, Smim7, Snrnp27, Snw1, Snx3, Sod2, Sorbs2, Sox18, Stat3, Stmn1, Sub1, Tardbp, Tbca, Tfrc,
Thada, Timm10, Timm17a, Timm23, Timm8a1, Tjp1, Tmem126a, Tmem134, Tmem147, Tmem14c, Tmem204, Tmem80, Tmod1, Tmod3, Tnni3k, Tpm1, Tpm2, Tpm4, Tppp3, Tprg1l, Trim72, Tspan12, Tspan3, Tubb4b, Txlnb,
Txn1, Uba3, Ube2b, Ube2f, Ube2g1, Ube2g2, Ubqln1, Ufsp2, Uqcc1, Vdac2, Vdac3, Vps29, Wls, Wsb2, Ywhag, Zfp330, Zfp36l1

Gene list: Losartan-1000 mg/kg in Water-Rat-Heart-5d
